Organism: Homo sapiens
Source: Enrichr library LINCS L1000 Chem Pert
Set type: genes differentially expressed after treatment with a drug or compound
Resource: https://clue.io/

Up-regulated or higher (33):
- APEH (acylaminoacyl-peptide hydrolase)
- ARHGEF10 (Rho guanine nucleotide exchange factor 10)
- ART3 (ADP-ribosyltransferase 3 (inactive))
- ATP2C1 (ATPase secretory pathway Ca2+ transporting 1)
- CDH17 (cadherin 17)
- CEP290 (centrosomal protein 290)
- COX7B (cytochrome c oxidase subunit 7B)
- CTBP2 (C-terminal binding protein 2)
- ERC2 (ELKS/RAB6-interacting/CAST family member 2)
- IDH3B (isocitrate dehydrogenase (NAD(+)) 3 non-catalytic subunit beta)
- IFT122 (intraflagellar transport 122)
- ITFG2 (integrin alpha FG-GAP repeat containing 2)
- KIF15 (kinesin family member 15)
- MBNL1 (muscleblind like splicing regulator 1)
- MCTP1 (multiple C2 and transmembrane domain containing 1)
- MPP3 (MAGUK p55 scaffold protein 3)
- MVB12B (multivesicular body subunit 12B)
- NR4A2 (nuclear receptor subfamily 4 group A member 2)
- OTOF (otoferlin)
- PATJ (PATJ crumbs cell polarity complex component)
- PLXDC1 (plexin domain containing 1)
- PLXNA1 (plexin A1)
- PRPF18 (pre-mRNA processing factor 18)
- PTMA (prothymosin alpha)
- SIGLEC8 (sialic acid binding Ig like lectin 8)
- SIKE1 (suppressor of IKBKE 1)
- SLC22A1 (solute carrier family 22 member 1)
- SPICE1 (spindle and centriole associated protein 1)
- SPINK2 (serine peptidase inhibitor Kazal type 2)
- SRC (SRC proto-oncogene, non-receptor tyrosine kinase)
- SSTR3 (somatostatin receptor 3)
- ZWINT (ZW10 interacting kinetochore protein)
- ZXDB (zinc finger X-linked duplicated B)

Down-regulated or lower (61):
- AASDHPPT (aminoadipate-semialdehyde dehydrogenase-phosphopantetheinyl transferase)
- ABHD4 (abhydrolase domain containing 4, N-acyl phospholipase B)
- ADCY2 (adenylate cyclase 2)
- ADGRB1 (adhesion G protein-coupled receptor B1)
- ADRB2 (adrenoceptor beta 2)
- ADSS2 (adenylosuccinate synthase 2)
- AFF1 (ALF transcription elongation factor 1)
- ANXA7 (annexin A7)
- AP1M2 (adaptor related protein complex 1 subunit mu 2)
- ASB4 (ankyrin repeat and SOCS box containing 4)
- ATPAF2 (ATP synthase mitochondrial F1 complex assembly factor 2)
- BSPRY (B-box and SPRY domain containing)
- BTF3 (basic transcription factor 3)
- CASP2 (caspase 2)
- CCDC25 (coiled-coil domain containing 25)
- CCDC33 (coiled-coil domain containing 33)
- CCL18 (C-C motif chemokine ligand 18)
- CCT3 (chaperonin containing TCP1 subunit 3)
- CDT1 (chromatin licensing and DNA replication factor 1)
- CEACAM1 (CEA cell adhesion molecule 1)
- CHN2 (chimerin 2)
- CIB2 (calcium and integrin binding family member 2)
- CISD1 (CDGSH iron sulfur domain 1)
- CLSTN1 (calsyntenin 1)
- CSTF1 (cleavage stimulation factor subunit 1)
- CTNND1 (catenin delta 1)
- CXCR3 (C-X-C motif chemokine receptor 3)
- DICER1 (dicer 1, ribonuclease III)
- DNAJC24 (DnaJ heat shock protein family (Hsp40) member C24)
- DUSP3 (dual specificity phosphatase 3)
- ESR1 (estrogen receptor 1)
- EWSR1 (EWS RNA binding protein 1)
- FRZB (frizzled related protein)
- FUBP1 (far upstream element binding protein 1)
- GRM2 (glutamate metabotropic receptor 2)
- HK2 (hexokinase 2)
- HLA-DPA1 (major histocompatibility complex, class II, DP alpha 1)
- HMGCR (3-hydroxy-3-methylglutaryl-CoA reductase)
- IGHM (immunoglobulin heavy constant mu)
- LSR (lipolysis stimulated lipoprotein receptor)
- METRN (meteorin, glial cell differentiation regulator)
- MTCL1 (microtubule crosslinking factor 1)
- NOP14-AS1 (NOP14 antisense RNA 1)
- NPEPL1 (aminopeptidase like 1)
- OXA1L (OXA1L mitochondrial inner membrane insertase)
- PARP2 (poly(ADP-ribose) polymerase 2)
- PGRMC1 (progesterone receptor membrane component 1)
- POLE2 (DNA polymerase epsilon 2, accessory subunit)
- PRB1 (proline rich protein BstNI subfamily 1)
- PRKACA (protein kinase cAMP-activated catalytic subunit alpha)
- PYGL (glycogen phosphorylase L)
- RAI14 (retinoic acid induced 14)
- RALA (RAS like proto-oncogene A)
- RPS6 (ribosomal protein S6)
- SGCB (sarcoglycan beta)
- SOCS2 (suppressor of cytokine signaling 2)
- TFDP1 (transcription factor Dp-1)
- TMCO1 (transmembrane and coiled-coil domains 1)
- UFM1 (ubiquitin fold modifier 1)
- WASHC4 (WASH complex subunit 4)
- ZNF586 (zinc finger protein 586)

Gene list: CPD001 MCF7 6H-cephalexin monohydrate-10.0
